MGS191 Murine prim myoblast Sdc4 deficient v normal GSE38870
Mus musculus, Enrichr library SysMyo Muscle Gene Sets

Study: GSE38870
Set type: genes differentially expressed in disease samples or models against controls
Resource: http://sys-myo.rhcloud.com/

Up-regulated or higher (171):
Bscl2, Kynu, Ednrb, Tbcb, Hs6st1, Exoc3, Mettl23, Myo5a, Ear2, Pde3b, Stx11, Pfdn6, Rassf4, Tspan32, Lysmd3, Prkcb, Cd300lb, Card6, Mtif3, Eif3c, S100a8, Rhobtb1, Was, Acod1, Phb2,
Fam50a, Chil3, Zdhhc9, Mucl1, Pla2g2d, Plac8, Tatdn3, Fbp1, AI467606, Hsd17b11, Arpc2, Sash3, Wls, Samsn1, Use1, H4c9, Tnfaip8l2, BC004004, Ctnnd2, Jpt1, Sys1, Blvra, Shfl, Usp48, Rap1b,
Wfdc21, Ptpre, Vsir, Tmem147, Rnf128, Fkbp2, Ccdc22, Prmt2ip, Gins4, Pdgfc, Ms4a4c, Sfxn3, G6pdx, Arhgap11a, Il10rb, Macroh2a1, Denr, Clec4e, Scamp2, Alkbh5, Zfp52, Urod, Atp2b1, Prr13, Slc13a3,
Dusp11, Ptger2, Gpr160, Sap30, Tmem141, Psap, Glud1, Gas2l3, Cd302, Arhgdib, Cd33, Man2c1, Lyn, Uvrag, Gusb, Snx17, Zfp217, Snx6, Syce2, BC052040, Ndufv1, Mettl3, Casp1, Sdhb, Ifitm6,
Cp, Ifih1, Slc25a28, Zfand2b, Cybb, Prdx5, Pola1, Tec, Fkbp1b, Cap1, Mrps15, Cep63, Cd209e, Wtap, Pygl, Tmod1, S100a9, Dhx40, Stra6l, Ppm1h, Gdpd3, Cenpt, Hint2, Ciao2a, Sord,
Nudt18, Uqcc5, Trem1, Timp2, Macrod1, Drap1, Pon3, Limd2, Mrps24, Tmem87a, Fcgrt, Gpi1, Ddx39b, Twf2, Uqcc2, Ppil2, Atp13a1, Hsd17b4, Pdxdc1, Psph, Marchf1, Nagk, Trim41, Slc38a6, Phxr1,
Hacd4, Ttc27, Bloc1s1, Mien1, Dennd2c, Scrib, Ptpn1, Apobec1, Cd68, Acat1, Isoc1, Tmem101, Rnaseh2c, Gatd3a, Ighm, Vdac1, Phyh, Mrpl11, Hal, Acot13, Aldh9a1
